Gene list: Tnbc Ovca Azacitidine Talazoparib GSE151317 1
Species: Homo sapiens
Database: Enrichr library RNAseq Automatic GEO Signatures Human
Study: GSE151317
Set type: genes differentially expressed between conditions of a GEO RNA-seq study

Up-regulated or higher (250):
ABL2, ABTB2, AC141586.5, ADAMTS1, ADAMTS16, ADAMTS6, ADAMTS9, AHNAK2, ALS2CL, ANKRD1, ANXA8, ANXA8L1, APOL1, ARHGAP31, ATAD3B, ATCAY, ATXN2L, BAIAP2, BIRC3, C3, CARD6, CASP4, CCDC85A, CD163L1, CD68,
CDC42EP2, CDR2L, CEACAM1, CEBPB, CH17-472G23.4, CKB, CLCN7, CLMP, COG1, COL7A1, CPEB4, CREB3L1, CRISPLD2, CXCL1, CXCL8, CYP1A1, CYP1B1, CYP24A1, DAB2, DAGLB, DCUN1D3, DDX60, DHX34, DHX58, DNTTIP2,
DOCK10, DOCK4, DOCK9, EEIG1, EIF3J, ERCC6, ERN1, ESAM, ETV3, ETV4, FGF1, FLG, FLNB, FMNL2, FZD4, G0S2, GBP4, GFPT2, GJB2, GREB1L, GZF1, H4C9, HDAC9, HECW2, HERC6,
HES1, HIVEP2, HKDC1, HMGXB3, HMOX1, HNRNPA1P33, HSF1, ICAM1, IER3, IFI30, IFI44, IFIH1, IFIT1, IFIT2, IFIT3, IL1A, IL24, IL32, IL6, IL7R, INHBA, INO80B, IRF1, IRF3, IRS2,
ISG15, ISG20, ITGA5, ITGB3, JUNB, KATNB1, KLF4, KLHL21, KRT7, LACC1, LAMB3, LAMC2, LAPTM5, LIPH, LPXN, LUZP1, MAL2, MAP3K14, MFSD12, MLKL, MMP1, MMP3, MT-ND2, MT-ND6, MTCO1P12,
MTRNR2L1, MTRNR2L12, MTRNR2L6, MTRNR2L8, MX1, MYH15, MYO10, NABP1, NAV3, NCF2, NCOR2, NFKB2, NFKBIA, NFKBIE, NFKBIZ, NLRP10, NOCT, NOL6, NR1D1, NRSN1, NUAK2, OAS2, OASL, OSGIN1, OTUB2,
PALM2AKAP2, PARP12, PAX8, PCDH1, PDE4DIP, PDLIM4, PLAT, PLAUR, PLEKHA4, PLEKHM1, PLEKHO2, PLK2, PLXNA4, PMAIP1, PMEPA1, PML, PNP, POLR2A, POU2F2, PPP1R15A, PPRC1, PRMT2IP, PROSER2, PTGS2, PTX3,
RARA, RBM19, RELB, RHBDL2, RIGI, RIN3, ROBO4, RP11-216M21.1, RPP25, RRP12, RUSC2, SAA1, SAA2, SAMD9, SAMD9L, SEC16A, SEMA7A, SERPINA1, SERPINB8, SERPINE1, SERTAD1, SHISA2, SIRT7, SLC1A3, SLC1A5,
SLC37A2, SLC3A2, SLFN5, SLIT2, SMAD7, SMCR8, SMG5, SNAI2, SPECC1, SPHK1, SQSTM1, SRFBP1, SRXN1, STING1, STK4, SYNPO, TBL3, TGFB1, THBS1, TIE1, TIPARP, TMEM107, TMEM51, TNFAIP3, TNFSF15,
TNIP3, TRAF1, TRAF4, TRANK1, TRIB1, TRMT1, TUBA4A, UBAP2, UBR4, UNC13A, USP18, VEGFC, VGLL3, VPS18, WASHC2A, YARS1, YBX3, ZC3HAV1, ZMIZ2, ZNF114, ZNF45, ZNF697, ZNFX1, ZNRD2, ZSWIM8

Down-regulated or lower (250):
GBE1, TMEM245, PDK1, TMEM135, SLCO4C1, SLC25A23, TFRC, RHOU, ALCAM, ANXA3, TTC3, EDIL3, LAMA5, LBR, ACSL3, ENDOD1, ACACA, PSAP, SORCS2, B4GAT1, ITGB1, ATP6AP2, HSD17B7, C6orf62, SLC2A12,
INSIG1, ALDOC, AGO4, LDLR, ESYT2, ITGB1P1, PIGK, HMGCR, BACE2, DHCR24, IGFBP7, PDE7B, POGLUT3, DSG2, ERAP1, DDOST, NCAM2, APLN, ATP1B1, MSMO1, FSTL1, LIPG, HTRA1, TFPI, ERO1A,
SESTD1, LPIN1, FDFT1, GET1, MBP, H6PD, ALDH6A1, PHF2, STEAP3, HMGCS1, MSRB3, NFIB, FAM3C, DBT, PLS3, CELSR2, CASK, ACSS2, MVB12B, ATP2B4, CYP51A1, SC5D, ELOVL6, SEMA5A, CRIM1,
CDC42BPA, PRCP, FAM199X, CREB3L2, PRPS2, PTPRF, LRP8, TTC13, VAMP4, PER3, DLG1, KLHL36, SLC36A4, IARS2, ITGAV, H2AZ2, NUP210, SCD, GTF2IP4, FAABTP, AGRN, MAGED1, RAB22A, ARMCX2, SPTSSA,
PTN, HADH, LIMCH1, IDI1, SERPINB1, LONRF1, ANOS1, LSS, ACSL4, FAM20B, PROS1, CAT, BNIP3L, TWSG1, DGCR5, MAP2, PTPRG, GAA, SPRY1, OLFML2A, JADE1, DDIT4, PCDHB14, ALDH3A2, HSP90B1,
PHKB, C6orf120, SORT1, MORF4L2, CLU, BNIP3, DAG1, NACC2, SCARB2, MID1IP1, PRKCA, NCBP2, GALC, FAM171A1, COPG2, CLIC5, TMEM97, NDUFA5, RALGPS2, GNE, ASPH, SH3BGRL, STARD4, DDX3X, FBLN7,
TMX4, COL12A1, FN1, SESN3, RCN2, TXNDC5, UGGT1, FADS2, CEP20, ATP9A, KCTD12, PEBP1, COL18A1, RBM47, ADAM10, CCNA1, RDH11, PGK1, SREBF2, PAM, TAGLN, AK4, LIPA, FASN, CPD,
BRI3BP, TMT1A, FAM133A, DLG3, CDC50A, KLHL4, CDON, SLC40A1, GOLIM4, CDK19, CSPG5, SEPTIN11, GPSM2, ADAM9, NUCB2, PCSK9, TBC1D5, TMEM41B, FAM114A1, TOP2B, MFSD6, FADS1, IL17RD, PEG10, HLTF,
SREBF1, UXS1, CAMK2D, CPE, MCM6, PFKFB4, RPN2, DHCR7, LNPK, C1orf21, BCHE, ENPP1, NCAPG2, GGH, STX2, TMSB4X, ABCA2, EBP, CDK15, TMEM170B, CALU, ZBED6, SQLE, ARSB, GCA,
TASOR, PIM1, GOLM2, EXPH5, MATN2, ARPIN, AMOT, NUDT3, GPD1L, TMTC4, MEGF9, IFT80, SLC23A2, NRP2, DIP2C, P4HA1, FDPS, IDH1, PCYOX1, MAGT1, TRIQK, ARLN, ZCCHC24, CALM3, MTR
